Organism: Homo sapiens
Source: Enrichr library LINCS L1000 Chem Pert
Set type: genes differentially expressed after treatment with a drug or compound
Resource: https://clue.io/

Up-regulated or higher (71):
ABCD3 ABCE1 ADA ADH5 AKAP8L AKAP9 APEH ARFIP1 ARHGAP25 ARHGAP33 ARID5B ARPC2 ASB4 ASPN ATF5 ATG3 ATP8A1 B9D2 BCAP29 BHMT BLNK BLOC1S1 BTBD2 C11orf71 C5
CACNB1 CAPN10 CCDC144A CCDC59 CDC14A CHD8 CLEC7A COPS8 COPZ2 CORIN CSF2RA DHX29 DNAJC6 EHD2 EPS15 FBXO24 FRZB GLP2R GUCY1B1 HESX1 HNRNPA3 HTT IFT81 INVS ITCH
LAP3 LGI1 LST1 MBNL1 NALF2 NOLC1 NPHP4 PLS1 PRCP PTGDR PTPN6 RAI14 RASGRF1 RENBP RNF34 SLC5A6 SSTR3 TERF2IP TNFRSF11A TRIM13 ZNF451

Down-regulated or lower (71):
- XBP1 (X-box binding protein 1)
- ZNF821 (zinc finger protein 821)
- FDFT1 (farnesyl-diphosphate farnesyltransferase 1)
- MTMR7 (myotubularin related protein 7)
- NOS3 (nitric oxide synthase 3)
- NEU2 (neuraminidase 2)
- GRB10 (growth factor receptor bound protein 10)
- ANXA11 (annexin A11)
- NPR2 (natriuretic peptide receptor 2)
- EDEM1 (ER degradation enhancing alpha-mannosidase like protein 1)
- FMO3 (flavin containing dimethylaniline monoxygenase 3)
- LYRM1 (LYR motif containing 1)
- RPP38 (ribonuclease P/MRP subunit p38)
- TRAM2 (translocation associated membrane protein 2)
- LRP3 (LDL receptor related protein 3)
- PEBP1 (phosphatidylethanolamine binding protein 1)
- DLD (dihydrolipoamide dehydrogenase)
- APOA1 (apolipoprotein A1)
- CHD3 (chromodomain helicase DNA binding protein 3)
- RAC2 (Rac family small GTPase 2)
- ADCY2 (adenylate cyclase 2)
- NPRL3 (NPR3 like, GATOR1 complex subunit)
- LMO4 (LIM domain only 4)
- DNAH17 (dynein axonemal heavy chain 17)
- CDKN2A (cyclin dependent kinase inhibitor 2A)
- SIGLEC8 (sialic acid binding Ig like lectin 8)
- CACNB2 (calcium voltage-gated channel auxiliary subunit beta 2)
- KLHL9 (kelch like family member 9)
- CCL5 (C-C motif chemokine ligand 5)
- POU4F2 (POU class 4 homeobox 2)
- CCP110 (centriolar coiled-coil protein 110)
- DPT (dermatopontin)
- MEIS3P1 (Meis homeobox 3 pseudogene 1)
- APEX1 (apurinic/apyrimidinic endodeoxyribonuclease 1)
- SPICE1 (spindle and centriole associated protein 1)
- BBIP1 (BBSome interacting protein 1)
- NRXN2 (neurexin 2)
- CNOT4 (CCR4-NOT transcription complex subunit 4)
- GAS2 (growth arrest specific 2)
- GRIN1 (glutamate ionotropic receptor NMDA type subunit 1)
- HLA-DRA (major histocompatibility complex, class II, DR alpha)
- PRPF18 (pre-mRNA processing factor 18)
- RPL23AP7 (ribosomal protein L23a pseudogene 7)
- TMEM230 (transmembrane protein 230)
- ARHGDIA (Rho GDP dissociation inhibitor alpha)
- CARMIL1 (capping protein regulator and myosin 1 linker 1)
- FAM149B1 (family with sequence similarity 149 member B1)
- PTMA (prothymosin alpha)
- CMAS (cytidine monophosphate N-acetylneuraminic acid synthetase)
- DNASE1L1 (deoxyribonuclease 1 like 1)
- ZNF83 (zinc finger protein 83)
- ATP2A3 (ATPase sarcoplasmic/endoplasmic reticulum Ca2+ transporting 3)
- ALX3 (ALX homeobox 3)
- APOF (apolipoprotein F)
- LONP2 (lon peptidase 2, peroxisomal)
- CYP3A43 (cytochrome P450 family 3 subfamily A member 43)
- SYK (spleen associated tyrosine kinase)
- CDH3 (cadherin 3)
- ATXN1 (ataxin 1)
- TANK (TRAF family member associated NFKB activator)
- CDC14B (cell division cycle 14B)
- APMAP (adipocyte plasma membrane associated protein)
- NPAS2 (neuronal PAS domain protein 2)
- DNTTIP2 (deoxynucleotidyltransferase terminal interacting protein 2)
- TAF1D (TATA-box binding protein associated factor, RNA polymerase I subunit D)
- ENPP1 (ectonucleotide pyrophosphatase/phosphodiesterase 1)
- NR3C1 (nuclear receptor subfamily 3 group C member 1)
- ELOVL6 (ELOVL fatty acid elongase 6)
- ATP1B1 (ATPase Na+/K+ transporting subunit beta 1)
- KCNA10 (potassium voltage-gated channel subfamily A member 10)
- PPID (peptidylprolyl isomerase D)

Gene list: CPC020 A549 6H-anafranil-10.0
